Set: CPC010 PC3 6H-cladribine-10.0
Species: Homo sapiens
Database: Enrichr library LINCS L1000 Chem Pert
Set type: genes differentially expressed after treatment with a drug or compound
Resource: https://clue.io/

Up-regulated or higher (16):
ADH5, ANO10, ARHGAP35, ARMC1, ATP2B1, AURKA, CBFA2T2, CNOT4, DYRK1B, HNRNPL, KCNN4, NOS3, NR4A3, PHKB, RTN3, TAF6

Down-regulated or lower (25):
ASB1, ATP5MJ, BTN3A1, C2CD2, CD84, CDC42, CTRB2, CYP2D6, DDR1, GPATCH3, GRK3, HROB, ID4, ITGB5, KARS1, KRT31, LCN2, LSR, MYL9, PSME2, RPN1, SEC61A2, SNTB2, STAMBP, TFDP1
